BD-12-CM09_1uM
Homo sapiens, Harmonizome dataset NIBR DRUG-seq U2OS MoA Box Gene Expression Profiles

Dose=1uM, 3-[({4-[4-({[1-(2-Chlorophenyl)ethoxy]carbonyl}amino)-3-methyl-1,2-oxazol-5-yl]phenyl}methyl)sulfanyl]propanoic acid, Lysophospholipid edg2 (LPA1) Receptor Antagonists;LPAR1 antagonist;Lysophospholipid edg7 (LPA3) Receptor Antagonists;LPAR3 antagonist targeting LPAR1, LPAR3 (Novartis, 10367662)

Link: https://pubchem.ncbi.nlm.nih.gov/compound/10367662
Set type: drug perturbation
Association: gene-drug perturbation associations by differential expression of gene following drug perturbation
Measurement: gene expression by RNA-seq

Increased expression (7):
FAM50A, NONO, IFI27L2, RPS15, RPS5, VPS28, YBX1
